# LJP007 HA1E 24H-CGP-60474-3.33

Organism: Homo sapiens
Source: Enrichr library LINCS L1000 Chem Pert
Set type: genes differentially expressed after treatment with a drug or compound
Resource: https://clue.io/

Up-regulated or higher (128):
- ABCA1 (ATP binding cassette subfamily A member 1)
- ADD3 (adducin 3)
- ADH1B (alcohol dehydrogenase 1B (class I), beta polypeptide)
- ADIPOQ (adiponectin, C1Q and collagen domain containing)
- ALDH5A1 (aldehyde dehydrogenase 5 family member A1)
- ANOS1 (anosmin 1)
- ANXA1 (annexin A1)
- AOC3 (amine oxidase copper containing 3)
- APLP2 (amyloid beta precursor like protein 2)
- APOBEC3G (apolipoprotein B mRNA editing enzyme catalytic subunit 3G)
- AQP1 (aquaporin 1 (Colton blood group))
- ASPN (asporin)
- BACE2 (beta-secretase 2)
- BCL11B (BCL11 transcription factor B)
- C1R (complement C1r)
- C1S (complement C1s)
- C3 (complement C3)
- CASP1 (caspase 1)
- CASP10 (caspase 10)
- CCL5 (C-C motif chemokine ligand 5)
- CD320 (CD320 molecule)
- CD8A (CD8 subunit alpha)
- CES1 (carboxylesterase 1)
- CETN2 (centrin 2)
- CFD (complement factor D)
- CHI3L1 (chitinase 3 like 1)
- CHRDL1 (chordin like 1)
- CLU (clusterin)
- COL14A1 (collagen type XIV alpha 1 chain)
- COL4A5 (collagen type IV alpha 5 chain)
- COL6A1 (collagen type VI alpha 1 chain)
- CPD (carboxypeptidase D)
- CPQ (carboxypeptidase Q)
- CPVL (carboxypeptidase vitellogenic like)
- CREG1 (cellular repressor of E1A stimulated genes 1)
- CSTA (cystatin A)
- CTSZ (cathepsin Z)
- CXADR (CXADR cell adhesion molecule)
- CXCL10 (C-X-C motif chemokine ligand 10)
- CXCL11 (C-X-C motif chemokine ligand 11)
- CXCL9 (C-X-C motif chemokine ligand 9)
- CYP4B1 (cytochrome P450 family 4 subfamily B member 1)
- DDOST (dolichyl-diphosphooligosaccharide--protein glycosyltransferase non-catalytic subunit)
- DPT (dermatopontin)
- DYNLT3 (dynein light chain Tctex-type 3)
- EGFL6 (EGF like domain multiple 6)
- EGR1 (early growth response 1)
- ENO2 (enolase 2)
- ENPP2 (ectonucleotide pyrophosphatase/phosphodiesterase 2)
- EPHX1 (epoxide hydrolase 1)
- FAM3C (FAM3 metabolism regulating signaling molecule C)
- FBLN1 (fibulin 1)
- FOLR1 (folate receptor alpha)
- FOSB (FosB proto-oncogene, AP-1 transcription factor subunit)
- FRZB (frizzled related protein)
- G0S2 (G0/G1 switch 2)
- GPM6A (glycoprotein M6A)
- GPX3 (glutathione peroxidase 3)
- GRN (granulin precursor)
- GUSBP3 (GUSB pseudogene 3)
- GYG2 (glycogenin 2)
- GZMB (granzyme B)
- H2BC12 (H2B clustered histone 12)
- HBE1 (hemoglobin subunit epsilon 1)
- HIP1 (huntingtin interacting protein 1)
- HLA-DPA1 (major histocompatibility complex, class II, DP alpha 1)
- HSPB8 (heat shock protein family B (small) member 8)
- ID4 (inhibitor of DNA binding 4)
- IFITM1 (interferon induced transmembrane protein 1)
- IL6ST (interleukin 6 cytokine family signal transducer)
- ITM2A (integral membrane protein 2A)
- JAG1 (jagged canonical Notch ligand 1)
- KCNJ2 (potassium inwardly rectifying channel subfamily J member 2)
- KRT13 (keratin 13)
- KRT19 (keratin 19)
- LAMP3 (lysosome associated membrane protein 3)
- LCN2 (lipocalin 2)
- LDOC1 (LDOC1 regulator of NFKB signaling)
- LGALS3BP (galectin 3 binding protein)
- LTBP1 (latent transforming growth factor beta binding protein 1)
- LTBP3 (latent transforming growth factor beta binding protein 3)
- LYN (LYN proto-oncogene, Src family tyrosine kinase)
- MAN2B1 (mannosidase alpha class 2B member 1)
- MAOA (monoamine oxidase A)
- MDFIC (MyoD family inhibitor domain containing)
- METRN (meteorin, glial cell differentiation regulator)
- MFAP4 (microfibril associated protein 4)
- MFAP5 (microfibril associated protein 5)
- MXRA5 (matrix remodeling associated 5)
- NELL2 (neural EGFL like 2)
- NR4A2 (nuclear receptor subfamily 4 group A member 2)
- NTS (neurotensin)
- OGFOD3 (2-oxoglutarate and iron dependent oxygenase domain containing 3)
- OMD (osteomodulin)
- PDCD4 (programmed cell death 4)
- PDZK1IP1 (PDZK1 interacting protein 1)
- PERP (p53 apoptosis effector related to PMP22)
- PIGB (phosphatidylinositol glycan anchor biosynthesis class B)
- PLAAT4 (phospholipase A and acyltransferase 4)
- PLPBP (pyridoxal phosphate binding protein)
- PLS3 (plastin 3)
- PLVAP (plasmalemma vesicle associated protein)
- PRKAR2B (protein kinase cAMP-dependent type II regulatory subunit beta)
- PRR7 (proline rich 7, synaptic)
- PTGDS (prostaglandin D2 synthase)
- RAB11FIP1 (RAB11 family interacting protein 1)
- RAI2 (retinoic acid induced 2)
- RBP4 (retinol binding protein 4)
- RPS4Y1 (ribosomal protein S4 Y-linked 1)
- RTN1 (reticulon 1)
- SCARB2 (scavenger receptor class B member 2)
- SCD5 (stearoyl-CoA desaturase 5)
- SCG2 (secretogranin II)
- SCPEP1 (serine carboxypeptidase 1)
- SELENBP1 (selenium binding protein 1)
- SELENOP (selenoprotein P)
- SERPINE2 (serpin family E member 2)
- SERPING1 (serpin family G member 1)
- SLIT2 (slit guidance ligand 2)
- SRPX (sushi repeat containing protein X-linked)
- STC1 (stanniocalcin 1)
- TGFBR2 (transforming growth factor beta receptor 2)
- TGFBR3 (transforming growth factor beta receptor 3)
- TMEM158 (transmembrane protein 158)
- TMEM47 (transmembrane protein 47)
- TPD52 (tumor protein D52)
- TYROBP (transmembrane immune signaling adaptor TYROBP)
- ZBTB35 (zinc finger and BTB domain containing 35)

Down-regulated or lower (70):
HMOX1 HEATR1 S100P PCNA MKI67 IDI1 BNIP3 MELK NFKBIA HSPA2 OXA1L LDLR PROM1 MRPS30 TUBB4B NUP62 SLC27A3 PCLAF TIMM9 TRAPPC3 UBE2C MYBPC1 TENT4A RFTN1 CDK1
CEACAM5 HMGCS1 CIT NAV2 IER5 CCT5 RAB4A TYMS LIMS1 HSPA8 PSMG1 ATP1B1 SLC16A3 FHL2 EIF3F PTPRE CLTA BAALC BIN1 NUSAP1 TSPYL5 HSPA1A DNAJB1 XBP1 SLC7A1
H2BC8 TUBB6 SERPINB2 FOSL1 PLK1 BASP1 CDC25B CCNB2 PBK HOPX UBE2I TP53 MSMB GINS2 GINS1 NXN MTHFD2 HOXA10 PFKP TUBB3
